Gene set: A549 ITSA-1 10NM 72H
Species: Homo sapiens
Database: Enrichr library Sciplex Drug Perturbation Signatures 2025
Set type: genes differentially expressed after treatment with a drug or compound
Resource: https://jaspar.elixir.no/

Up-regulated or higher (500):
FGD6, BICRAL, KLHL24, CAMKMT, UTY, PLCXD3, MARF1, FNDC3B, RAB21, AVL9, R3HDM2, CASP9, HIP1, RPL12, FRY, NKAIN3, DCAKD, PSME3IP1, DUSP5, ARRB1, KCTD9, CAPN8, CCNY, LRRFIP2, TMC7,
THRAP3, UBXN4, GRB14, SYNJ2, NDUFS1, WDR35, SYT1, ST3GAL6, SPATA6L, TRA2A, COQ10B, TNFSF15, USP54, BICDL1, CUEDC1, NQO1, USP40, HERC4, ABCC4, TNIP1, LRP10, PRPF3, MYADM, AKR1C1, ZZEF1,
ZSWIM7, RALGAPA2, TRIB3, MINDY2, FAM13B, SMOC1, ZFYVE9, PHACTR4, RUSC2, NCOR1, ACYP2, SLC22A23, PCDHB16, UBAP1, NOVA1, MED13, CLIP2, BIRC6, STAT3, GALNT15, PGAP2, IFT43, PAQR5, WDPCP, SLA2,
ARL15, RNF145, PPP2R5C, CD24, SLC38A2, ZBTB1, ELOF1, DNAAF9, WIPF2, RIOK3, DOCK4, CYB5D2, FUBP1, PRKN, UACA, VPS13C, RGS17, PLD3, ATF4, NECTIN2, RB1CC1, BCL2L13, PRKD2, YARS1, ATP1B1,
NEBL, PIK3C2A, LTBR, ETS2, LRRK2, TPM4, JAK1, CBL, NR1D2, WWOX, CAPN2, UTRN, CNTNAP3B, KMT2E, NDEL1, PPP1R21, DCAF10, ITGB5, USP33, TANC2, LDLRAD4, SLC7A11, FRMD3, RNF24, LHFPL2,
EIF4G3, ARHGAP5, KCNT2, OTUD7B, ARFGEF2, IFNAR1, PIGB, ZC3H18, MUC5B, CDR2, ATXN3, PTBP3, SECISBP2, ANKS1B, TAX1BP1, PLCB1, NFKBIZ, SCGB2B2, ADCY9, N4BP2L2, TPD52L1, ITGAV, ST8SIA4, SNX8, CACNB4,
SRPX2, GCLM, SLIT3, NRG1, IBTK, STAC, PER2, ARIH1, CD59, INPP4B, TRIM9, COL4A4, CLIP4, PCDH9, ZNF609, ANKRD28, PLPP1, CLMN, MGLL, PTPRK, IRAK2, S100A4, PRG2, RIN2, SLC25A21,
NIPA1, LOC102724023, DRAM1, TFPI, FMNL2, MLLT6, RNF217, PNPLA6, CACNA1D, FOSB, HEATR5A, BMPR1A, CHFR, GART, FCHSD2, PPARG, CDC42EP4, PGGT1B, ANK3, CCDC91, HSPA9, ETNK1, RAB11FIP3, MYO1D, EIF2S3,
POC1B, LDLRAD3, MAVS, ENTPD4, ARHGAP26, SLC35F5, CDK19, ASAH1, THSD7A, POLG2, CACNG8, ECE1, SMARCA1, NR6A1, NFIA, DENND4A, MTFMT, UBE4B, TAF15, RUFY2, AHI1, SUPT6H, PTPRS, BAZ2A, INPP5B,
ZNF217, NUFIP2, ZFP30, FCHO2, MCTP1, ZNF280D, ERRFI1, ATXN7L1, RABGAP1, RILPL1, KIF3C, MZF1, WDR72, CUL3, LDLR, EXOC6B, TBC1D5, AAK1, COG5, ZMYM1, DNAH14, CUX1, DDB2, FHIT, SGMS1,
FAM193A, OTUD5, PTGR1, ABCC2, SETBP1, KDM5B, NLN, KANK1, WWP1, SLC23A1, STK39, TESC, ASPH, TXNRD1, PLA2R1, LURAP1L, AVPI1, ATOSA, ANO5, MAML3, SESTD1, TNS3, EPG5, NCEH1, MRTFA,
VASP, LITAF, FER, ADAM9, BCL2L1, ATG5, TCF12, GPX2, METTL8, MDM4, PTDSS2, TBL1X, GLS2, HAGH, MRPL41, MLLT10, SLC4A7, RAB7A, USP6NL, ANKRD44, NTN4, TM4SF1, APP, LOXL2, NR5A2,
LRMDA, QKI, ITM2C, NR4A2, HLA-E, AARS1, SYAP1, GNE, PCED1B, SEMA3C, BMERB1, RBMS2, GNAS, EHBP1, GGA1, CALCOCO2, BAIAP2L1, EPHX1, NKTR, SEC31A, PHF21A, SREBF2, MBD4, RNF213, PCNX1,
PSME4, BCLAF3, SLC7A5, TULP4, GOSR1, AKR1B1, ABCG1, IGSF1, SLC2A13, CSNK1A1, NAPEPLD, PTPRJ, FBXL17, ZNF518A, MAP2K4, HECTD1, UGDH, FBXL20, UNC5D, TGIF1, RHOT1, IGF1R, SETX, UEVLD, FCGBP,
TACC2, NRCAM, SIRT2, WASHC4, CNTN1, NUMB, STAMBP, ZHX2, ST6GAL1, PTK2, GPRC5A, IGFBP4, SLC38A1, RBM39, CADM2, ARHGAP29, PAFAH1B1, SPAG1, MTFR1, ESYT2, SLC2A3, PNKD, DPYSL2, VSIG10, TIPARP,
FAM177A1, CARS1, ITGA2, IQGAP2, SLC35G2, DYNC2I1, PLCB4, FAM161A, KTN1, SMURF1, EGFR, SLMAP, AKT3, ASH1L, CASK, GOLGA4, PCSK5, SLC38A9, SKIL, PARD3, ABHD18, RAPH1, SCD, SMAD2, SQSTM1,
RORA, BMPR1B, FOSL2, GALM, INVS, CYSTM1, ZBTB20, CYTH3, CTTN, GRAMD1B, PI4KA, SYTL2, NT5C2, FBXO28, ARIH2, APBB2, TSC22D1, NUDT19, MEGF9, FBXL2, NRDC, TTC3, ABCC3, MAGI2, SSR4,
SANBR, ZKSCAN1, PDS5A, PPP1R9A, ARF4, LMNA, MYO18A, BCAS3, GSK3B, EGR1, USP53, TRIO, KIF13A, TOM1L2, TMTC2, STYXL1, CHGB, ENSA, PDE7B, YWHAZ, PTPN21, NEMF, NR4A1, OSGIN2, USP34,
NFATC2IP, CP, RARRES1, PDE8A, ARHGAP18, JUP, TMPRSS4, SH3KBP1, RALGAPA1, HDAC4, TMEM245, PITPNM2, MBNL2, DPP9, PRTG, PON2, PLA2G4A, KANSL1, ETF1, PRKAA1, MDM2, LYRM4, COL27A1, MFF, DUSP6,
GABARAPL1, LPP, TMEM135, DAPK1, CAMK2N1, MKLN1, SLC35B4, SLC25A13, SERPINE1, BFAR, TACC1, LCMT1, NEDD4, OPHN1, CNNM1, LTBP1, FBXO17, MTHFD1L, NAV2, NUAK1, TRIP4, HIF1A, KCMF1, ATP6V0A1, VRK3

Down-regulated or lower (500):
HIPK2, DTL, LGR4, AKAP13, HNRNPL, LLGL2, DENND5B, POLK, ABR, ATP2A2, RPSA, ADD3, NRP1, RASSF3, CPT1A, CAPNS1, ATAD2, BPTF, PRKDC, TRIM28, PRKCE, DIP2B, RPL19, OAZ1, DIAPH3,
KYNU, ATP8B1, ARB2A, KNTC1, PTPN12, ZZZ3, NUDC, ZRANB3, CENPE, LARP4B, MUSK, SAE1, TOMM40, TPR, CDC42SE2, ANXA4, CANX, GOLPH3L, AKR1C3, SUPT16H, ENO1, PEAK1, SEC63, MCM10, MKI67,
SPATS2, EPB41L1, USP8, SMC4, AKAP12, SLC38A10, COX8A, MYO19, IRS1, ABCC1, GAPDH, SUCLG2, IGF2BP1, AP1G1, HYOU1, RABEPK, RPN1, DDX46, ANXA2, CREBBP, FAM120A, SHANK2, RCC1L, RPL3, MAN2A1,
MMAB, PRELID2, EPB41L2, HOOK3, MELK, CRIM1, PDLIM5, DCBLD2, CKAP4, RPN2, KIF18B, GLG1, PLD5, CSGALNACT1, JMJD1C, RNASE12, RPL37A, IGFBP3, STAG2, SPTBN1, LRPPRC, GALNT10, RPAP3, HSP90AA1, JPT1,
RPS6, SLC39A14, MAP3K20, KRT18, PTMA, ATP13A3, SEPTIN9, TMC5, TOP2A, PLEC, PRPF38B, ARID1B, SEZ6L2, CA12, DPP8, ERC2, AKR1B10, MYO10, YWHAB, ALDH3A2, DOCK1, TMEM97, ACSL3, NUP205, PBX3,
PHIP, CTBP2, PMM2, PUS7, USP15, WDR62, PPM1G, LCOR, ZNF146, RDX, JARID2, PKM, STRBP, KIF5B, RREB1, SETD5, CENPF, SYNCRIP, SMURF2, HADHA, ROBO1, SH3RF1, ZDHHC17, KIF14, GPAT3,
TUBA1B, PSMD14, CMIP, AKR1C2, PDE10A, SWAP70, MFHAS1, CD109, GNPDA1, SNRPA, TP63, VCL, ARHGAP11B, UBAP2, HELLS, ARHGDIA, EIF5AL1, CCDC88A, RPL27, KIF4A, BBX, GLIS3, TNRC18, MPG, DNA2,
CKAP5, EGLN1, BRAF, ADGRL2, HSPA5, CNKSR3, ZMYM2, PRC1, RPS16, UBB, BLM, RABEP1, ASPM, CAMK1D, TAF1, CHD7, AK1, CCT6A, DCAF6, PDE3A, VMP1, KLHL23, MAGI3, EXO1, PBX1,
FGFR1, MYH10, SCFD2, PLXNB2, KRT7, THOC2, CLDN2, PLEKHA6, IL6ST, TALDO1, FLNB, KRT8, DYNC1H1, RRBP1, PFN1, CHD1, ATP5F1B, ECPAS, RHPN2, PTPN11, RNASE1, POTEF, ZNF618, GRAMD1A, GDI2,
PDE7A, TSPAN14, HMMR, PHGDH, HUWE1, XPO1, NCOA3, CDC123, ZNF331, CTPS2, PLCH1, CLASP1, FTL, PPP3CA, GABRB3, PCCA, LIMS1, ACTN4, C5, TATDN1, MYOF, P4HB, ZNRF1, KPNA3, PRR11,
KPNB1, RBM6, TUBB, TMEM87A, TOR1AIP2, CEACAM6, RBMX, DUSP16, NOL10, YME1L1, SLCO3A1, AHNAK, FOXP1, AOPEP, RPTOR, UBL4A, TPI1, DDX10, ST6GAL2, TMSB10, XRCC4, RPLP1, KMT2C, TMPO, PSMB7,
CSE1L, PAPPA, TNPO1, KAT6B, MUC5AC, HSP90B1, SETD2, MYO1E, UCK2, PPP2R5E, PRPF40B, ACBD6, WNK1, PAWR, PRRC2B, WDR20, OLA1, RNF43, DDX56, EPS8, TGOLN2, EIF4G1, ROCK2, CAPRIN1, RALY,
PSMD2, RPS11, IPO7, FGD4, TPX2, PSMD1, RAD51B, UBE2D3, PRKCSH, RIC8B, UBE2L3, EIF4B, RBM20, PDIA6, BSG, VPS72, POLA1, NCOR2, NOP58, MRPL13, RPS29, LIMCH1, RTN4, NHP2, BRI3BP,
GATAD2A, MAP4, CBX5, IGF2BP3, ANP32A, ACLY, MLXIP, TMOD3, CADM1, SMIM44, MCU, ANP32B, IMMP2L, CALM2, GMPS, SMARCC1, SENP6, SND1, HSPA8, IMMT, FAM168B, STIL, LRBA, SLC45A4, BICD1,
UBTF, TEAD1, DMXL2, FLVCR1, RBL1, UBE2E2, UBA2, PSMF1, ATAD5, MAP7, GPD2, RPL35, TET3, NAP1L4, PLEKHA5, CPLX2, MICAL3, SPG11, YWHAQ, CDK5RAP2, XIAP, CORO1C, POLR1A, HNRNPC, THRB,
CCT3, THSD4, UBQLN1, EFNA5, BRD4, PDE4B, RPS14, MPHOSPH9, ABL2, PRKCA, MCM4, WWC1, ADIPOR2, GNS, HECW1, H1-10, CCND1, SIPA1L3, COA1, RPL11, ALDH3A1, ZNF532, GSTP1, WDR70, IQGAP1,
CMSS1, RTTN, LAMB1, ILRUN, AGR2, TRAF3, RBM25, TRERF1, MRPS34, PA2G4, NEO1, TAGLN2, RFWD3, CTDSPL2, ELOVL6, HSP90AB1, DDX5, ARID4B, MED13L, SLC12A2, ZNF148, RPLP0, FLNA, SPIDR, SVIL,
SGPP1, MPRIP, USP3, KPNA4, CCDC138, LOC112694756, BRCA1, TLK1, VPS13B, AGAP1, RHOBTB1, CUL4B, RAB10, TOP1, CENPP, PRAG1, RPS12, CERS6, MGA, RPL15, PCYOX1, RPLP2, UBE2G1, DHFR, THADA,
URB1, GMDS, TMCC1, TTC7A, DNAJC5, SMAD3, CCNYL1, EXT1, WDHD1, ODR4, RABL6, RPS2, KRT81, RBPMS, VIM, ITGB1, NDUFAF6, MYO1B, MEIS2, CAVIN1, MGST1, MTUS1, TKT, RPL23A, CDKAL1,
RAB3GAP1, SYNE2, AHCY, COBL, DHDDS, NUCKS1, BLTP3B, MCPH1, VDAC2, RNF111, ARSL, ASAP1, BRCA2, OSBPL10, MLLT3, GPHN, SRBD1, EIF3B, PPFIBP1, EML4, BICC1, BASP1, STK32B, CAMK2D, CALM1
